GSE149901 2 V 0 ANLOTINIB HUMAN
Homo sapiens, Enrichr library RummaGEO DrugPerturbations 2025

Study: GSE149901
Set type: genes differentially expressed after treatment with a drug or compound
Resource: https://rummageo.com/

Up-regulated or higher (1636):
FYTTD1, SHFL, STMP1, LAMC1, ERI1, ZNF783, PLPP1, ERAP2, BST2, ESRP2, AP2M1, CLCN4, PSME1, GOSR2, HLA-A, TLR3, TXNDC17, ZNF488, LTBP4, MISP, COL6A1, UPK3B, FOXL1, AMMECR1, NMD3,
ADGRG2, ACOX1, RHOV, HIBADH, CD79A, HCN2, IRF3, PRRG2, H2AC11, RRAD, PLEKHF1, LMAN2L, DOCK8, APOL6, EPB41L1, SLC12A8, PCSK7, PGBDF, IL1B, ADAM15, UCP2, PSMB10, PIP5K1B, NCAPG2, BOLA2-SMG1P6,
CACNG6, SKA2, ATP7A, CYB561, EMP1, PTAFR, PAGE1, UAP1, ST3GAL4, SLC20A1, TUSC1, PAFAH1B2, LGALS3, HMGN2, ARHGEF9, CLEC18B, TMEM121B, UBAP1, OLFM1, STMN3, MILR1, GNA12, MARVELD1, SLC1A1, ACO1,
PBDC1, KEAP1, FKBP2, ADGRA2, PLOD1, ITGB2, PLCB3, CD300C, ERAP1, KIAA0040, HES4, LGALSL, HTATSF1, ZWINT, SIAE, PLEKHG6, B3GNT6, SENP2, H2AX, ASF1B, RAB27A, MICAL2, STT3A, SLC16A2, ADRB2,
CDH11, FAM120C, BTN3A2, GALNT12, ZPR1, KANK1, ATF5, PPP1R1B, HOXB2, AGR2, TIMM8B, GALNT1, UBE2D4, TRPV6, PDIA4, NBDY, ULBP2, PTGDS, GNE, PSCA, DNAJC3, XYLT1, NXPH2, TNK2, H2BC12,
ZSCAN12, VILL, BPIFB1, ATL3, PIGX, SACK1A, MCUB, EPHX1, BAG1, LYPD2, AGFG2, SDCBP2, EPHB6, UBE2A, GINM1, PLA2G12A, CD74, SEZ6L2, TGM2, C1QL1, BCAS4, CLCF1, MGP, MRM2, GJA5,
PKMYT1, SYT8, TIMELESS, NLRX1, MTAP, EEF1AKMT4, TFF1, CLSPN, POLA1, KLF5, TNFRSF12A, MAGEF1, SHROOM1, CD163L1, RABAC1, GOLM1, LMO4, APOL1, CDC42EP4, RFC4, PPARD, RETSAT, CAMK2N2, EXOC3L2, SLC22A23,
DCBLD2, CASK, LAMC2, EXOSC3, QSOX1, IER5, CTSS, TAPBP, MAP3K5, RRAGA, RRM2, GPRIN2, SLC2A4RG, IL1A, SLCO3A1, EIF4A3, MAP3K6, NFX1, NCEH1, C19orf47, CDKN2AIP, PLCXD3, CCRL2, SLC1A4, MYO1D,
RPS6KA4, IFFO2, AP3S1, CREG2, STON2, ATRN, ZNF784, PDZD4, PCDH7, SLC12A2, CMAS, CD99L2, EHD2, ENOX2, LGR6, CHPF2, CRLF1, FUT8, TPD52L1, LIPF, DDOST, NOL4L, EDA2R, CEMIP, KRT19,
H3-3B, SPINT2, SLC22A5, TSPAN8, F5, PRDM16, NKX2-5, CLCN5, LRP11, TNFRSF9, SEC24B, SLC25A15, FCMR, H4C15, PAQR4, SDC1, SLC15A3, SLC25A5, SOX5, SDHD, DMRT2, CYP4F12, SAA2, DCXR, PORCN,
VPS26B, PCDH1, EPSTI1, DSN1, PLLP, IHH, TFPI2, C1GALT1C1, H2AC19, CELSR3, NPPB, GBA2, HIC1, KCP, EGFR, PDGFRL, C6orf132, LHX2, TMEM17, ZNF526, GUSB, GFOD1, SMIM7, ARHGAP32, PIGT,
MPZL2, LAMB3, SYTL5, ISLR, BCL2L12, PPFIBP2, DDX56, AUTS2, MCM4, SMG9, GNPDA1, THSD4, EXO1, PITX1, SCN3A, HOOK2, SCN1B, CLEC3A, FBXO45, KRT7, IFNGR1, TEX2, INKA1, GPR87, CYP2S1,
E2F1, SLPI, PFKFB2, HOXB13, HELZ2, DNMT1, TOMM5, SCG2, CDON, MPRIP, MESP2, GGCT, CARD11, PIR, PODXL, PLEC, FIGNL1, TEX11, COLGALT1, INSYN2B, RAB9A, ARCN1, LAS1L, TBCEL, TGFBR1,
APOL3, POLA2, SLC25A51, PHLDB2, SUSD1, USF2, SORCS2, MAGED4, RARRES1, GLG1, SEC14L2, IGFL1, PLIN1, LSM5, SPC25, SLC35C1, LITAF, ZBTB7C, NCAPG, CASP3, SLC43A3, RWDD4, PPARG, SLC47A2, PSMB8,
PJA1, SELENBP1, SGSH, SEMA5A, UBAP2, TMEM59, RNF39, PDE1A, SERPINB5, RAI14, POFUT1, CCDC34, SH2D6, ABCA7, KCNS3, SLAMF9, FASTK, HOXB9, IFI35, OXCT1, NIPAL1, SELENOP, OPHN1, MORC4, SMPD1,
SLX1A, TCF19, CBR3, LRIG3, LGALS9, FBXO10, SERPINH1, LAMP2, CREB3L3, ALOX5, NTN1, STS, MANEAL, EPDR1, SEMA3F, HM13, PLXNA2, BCO2, ADAMTS12, CEACAM5, TRIM22, SLC25A43, TMEM132E, DNAH2, ZDHHC2,
BPNT1, ARMCX1, PRSS2, RAD51AP1, PLAT, TAGLN, STK38, OSMR, CRYBA2, ALDH3A2, GPRC5B, DCTN3, COL6A3, DISP2, VCP, ANK3, LSG1, C4A, UBA7, SPCS2, FBN1, EVX1, HOXA13, BCL9L, MEPCE,
C4B, PLA2G7, KCNK1, KITLG, SIGMAR1, DPAGT1, PABIR2, CUL1, PDGFA, KLK6, PPP3CA, CAPN5, CCNF, PDLIM5, USP27X, IFITM3, SEMA3A, COX6B2, RASL11A, KBTBD2, LANCL2, SERPIND1, SLC15A2, CASP2, VAMP5,
DHX34, CUX1, GPC4, SAMD9, NHS, HRCT1, ARL14EPL, FKBP9, MPG, MAOA, ARHGAP44, FAM111A, NMU, SEC22B, HSPA5, B2M, P2RY2, PPP2R1B, CTSF, COL5A1, LOXL3, GK, NXF3, FKRP, NUMBL,
GPR180, EZR, JAM2, LDLRAP1, TBC1D2, MKNK2, MANSC1, DCUN1D5, SLURP2, SORL1, FBXO5, MYDGF, AADAC, SEC24D, EDN2, NFRKB, ID1, SAMD9L, BPIFA2, TFF3, PRKCG, RNF168, CXCL10, CYP26B1, CACNG8,
PLAAT2, IFI6, SDR16C5, CIART, TTC22, IL20RA, S100A9, GSTO2, CCL26, FOXRED1, GPR157, CXCL17, BGN, ZDHHC14, DMBX1, CPA4, CCDC127, MCM6, CDCP1, TPI1, CNTLN, PLXNA1, SLC35B4, PLS3, COL17A1,
ACP2, TBL2, SNCG, GALNT3, TIMP4, SDR42E1, GPRC5A, CDCA3, SELENOF, DLG1, ATP6AP2, CABLES2, SUSD4, GNG10, AGRN, HERC6, ZW10, ANTXR1, S100P, GSAP, ERCC6L, PSMD2, FTL, LRP12, SLC1A3,
CLEC12A, LIPH, CYB561A3, SLCO2A1, GGT5, POLG2, ABCG1, C1QTNF6, MYZAP, AGA, DHRS2, ULBP3, GINS1, LDHA, SLC12A9, MAP4K5, ICAM1, CCZ1B, ZNF703, NSUN7, PECAM1, OSBPL5, RALGPS1, S100A4, LRR1,
IFIT3, HLA-B, SELENOW, EZH2, HNRNPUL1, CGB8, XRCC2, PSD4, SIK2, LXN, PTPRQ, TOX, EPHB4, EVI2B, ABCB6, SUSD2, EXT2, PDZD2, TMEM238L, MAMDC2, MECOM, KRT81, SLC39A8, IL36R, KLHL42,
TMEM45A, MTMR12, UNC5B, SEC61A1, UNC93B1, TM4SF1, S100A10, IFNE, ARAP3, PCED1B, IGFBP6, THBS3, MDGA1, CAPNS1, BARX2, PDIA6, ANGPTL6, ERLEC1, GNA11, COPB2, TSPAN11, TMEM214, GREB1L, MEGF6, SYPL1,
ANXA10, GALNT15, TSPYL2, TUBB4B, LRRC8C, ST8SIA1, ZNF22, LRRC8D, EFNB1, ING3, CYTH1, FBLN1, BSG, ZNF367, CCL28, TFF2, SEPTIN6, CACNA1D, DCTD, CD70, PLPPR2, COPZ2, SLITRK6, ASL, CLPTM1L,
CENPI, MUC2, EPGN, FEN1, ADGRE5, TMED7-TICAM2, JCAD, KCNK2, SLC39A3, SPC24, EVA1A, TMTC2, CDC42EP3, CTNNAL1, TRIM14, GKN1, CEP192, PLAUR, DYNC2I2, TMC6, LCN2, GLB1L2, ERFE, CREB3L4, B3GALNT1,
DNAJC9, HES2, CDC6, IFI30, ERCC6, SLC27A3, CD177, SLC23A1, WDR62, PSME2, TWSG1, DNAH11, ID3, ZBTB35, DEPDC7, TM9SF1, SPCS3, ITGA2, PGM1, DMD, C1R, RFC2, ABCA8, TPBG, CBL,
TRABD2A, DNAJB11, GFPT2, TK1, MAG, APLP2, SLC44A2, NFAM1, PGCKA1, PADI1, FOXRED2, DMBT1, PDCD1LG2, H1-2, COL4A5, TLR2, MCC, MICB, FAM111B, DCBLD1, FABP4, PLEKHA2, TNFRSF11B, RTL8B, SIM2,
CLPTM1, DDRGK1, LOXL2, TRPC4, PLP2, MYORG, S1PR1, PSMD8, CNTD1, STAT1, CELSR2, LIFR, MPZ, CLCN1, AFG2A, PI3, FAT1, KLHL9, HMGB2, FTSJ1, ERMP1, RTP4, FN1, CYP4F11, ADAMTS8,
BMP4, TIGD2, CENPB, S100A3, SNTA1, F3, DPY19L1, CORO2A, DGAT2, CENPU, ANKH, CTSD, TSPAN13, SPATA18, TMEM39A, INPP1, MAGT1, FOXM1, IGSF1, RTN2, CDCA5, EFEMP1, OSBPL3, ACAD8, BACE1,
ASAP3, POLE4, NEIL3, PLAAT4, LGALS3BP, PRRG1, TFDP1, AKR1B1, CCM2, NHERF2, LHX1, BNC2, H6PD, DENND2D, CYSTM1, STING1, KRT13, PPIC, SUN1, PNKP, TMEM230, P2RX6, ZG16B, HLA-DRB1, CARD16,
RELL1, OTULINL, PCNX4, IL1RN, SYTL2, ARSG, FDX1, CA9, ITGA3, DIO2, UHRF1, ASAP2, CCNYL1, SLC39A7, IGFBP4, SRPX2, REXO2, P3H4, ATP5MG, DDX6, EFCAB5, DDIAS, SERTAD1, CPLANE1, CSTB,
CHMP5, DYNLL2, TP63, MMAB, CNGA1, ACADVL, LYZ, LMLN, CP, ACER2, PSMC3IP, HTRA1, BPIFA1, RPS6KA1, SAMHD1, PNMA6A, PDXDC1, BPIFB4, MID2, FAM156A, MGAT5B, SULF1, CDC42BPG, RGS19, HOXC4,
IRX3, RAC2, FTH1, MTMR2, CCDC80, HSH2D, UBE2R2, MYH14, PSMA2, EIF4G1, FGFBP1, LAMA5, PLPP6, ASS1, FXYD3, P3H2, PLXNB2, IL13RA1, SYVN1, MAT2A, TESK1, NFYA, FOXQ1, UGT1A1, NUP62,
PVR, CENPN, HLCS, GNAO1, PKP3, VAPA, S100A14, ANXA8L1, PRSS23, PABIR1, SYNPO2, CYCS, MSH6, MBOAT7, SYK, KDM2A, FNDC3B, PTTG1IP, ITGB1BP1, RIPK4, KDM5C, COL3A1, PURB, FXYD5, RPS6KA2,
OGDH, TENT4A, UPP1, TNS4, SEC61G, SLC22A4, LPIN2, ADGRL1, VEGFC, HUWE1, GSTP1, WDR13, GSTT1, GLDN, KIF24, FAM131B, UNC13D, SEMA3B, POLD3, BUD13, ATL1, TAPBPL, ESPN, BAZ1B, CIITA,
TLR4, NCAPD3, MB, PDE4DIP, NFE2L1, MYNN, MAOB, S100A2, TCF7L1, AXIN2, CEACAM1, ARHGEF37, ARHGEF10, RPA3, EMC9, CFB, GATA6, FERMT1, NEURL1B, UBE2C, FAM219A, CCDC85A, ARHGEF12, CD86, ICAM5,
EFNB2, TNFRSF1A, ADGRF1, ALG9, KRT14, HPCAL1, AQP3, TIMP2, TIRAP, SRPX, PRSS3, EI24, KAT14, PKP2, MALL, SH2D4A, UPF1, SPOCK1, FKBP14, SLC4A8, CDK16, FAM43A, LSR, CTSH, KLK10,
CEACAM6, NQO1, YIPF6, MSH2, GSK3A, PITPNM3, SLC35A5, IL7R, MOGAT2, HOXC6, MOGS, TSPAN1, ATP13A3, GBP4, ECE1, VMA21, RP1L1, C1QTNF2, ATP11B, CREB3L1, CFTR, STAT5A, PDE7B, TMEM40, DPEP3,
DEFB1, CD44, DTX2, SLC6A14, HPSE, VDR, MAST4, RPRD1B, TCN1, PSIP1, TXNIP, MFHAS1, NFE2, IGSF9, DONSON, NOMO2, MELTF, ALDH16A1, DCN, RIBC2, YAP1, ADAMTS1, SLCO4A1, WWC3, POGLUT3,
RORA, CALM2, NUP155, SMC1B, CFH, TBC1D1, MGAM, CASP1, TMEM47, ELOVL2, SH2D2A, ALDH3A1, FAM78B, BLVRA, VTN, KPNA4, SLC25A4, TXNDC5, SYCE2, PRAG1, VOPP1, ELMO3, TINAGL1, CALU, COLGALT2,
PAQR7, VAMP1, L1CAM, GALNT2, TCEAL6, FAM13A, SERPINB2, MST1R, IRF6, HLA-DRA, TMED4, CHEK1, DGKG, DYNLT3, KLK5, MAP3K13, PSMB9, TUB, SIDT1, AMPD3, KRT6A, GYG1, CHID1, C1S, TTYH2,
TGFB1, PTPN2, RNASEH2C, CSPG4, CDK5R2, OAS1, GANAB, CD180, RERG, NAGK, AOC1, FGF5, DNPEP, MTMR9, ISG15, ATP1B3, CDKN2D, KDELR2, NSDHL, MUC5AC, CXorf38, TMEM181, GNGT2, CALHM3, TMEM184A,
MUC1, PRCP, PIK3C2B, AP5S1, ABCD1, TPST1, PLOD3, FOXI3, KRT16, COL8A1, FLT3LG, LPXN, PRADC1, GALT, FGFR2, ENPP1, EPCAM, MAGED1, DDX47, MYLK2, CYP27C1, IL1RAP, TLR5, GLYATL1, TCHH,
SVEP1, DAPP1, NCAM1, ADAMTS15, SPINK4, KRT77, IFITM1, MARCHF4, FANCG, SCNN1A, PLAA, AMER1, TRIB2, PRR15, FAHD2B, FAM156B, DVL3, WDR44, CMPK2, CDK2AP2, AHR, FUCA2, P4HB, UBE2L6, GPC1,
TNFSF14, SPIN4, HYOU1, ALDH3B1, ARHGEF6, TNFRSF1B, ABCC5, DBNL, PHTF2, ADGRF3, APOBEC3G, TUBGCP5, BUB1B-PAK6, STC2, OSTC, LIMA1, PCSK5, LOX, CABLES1, RRBP1, WNT11, UGT1A6, SRI, EPHB3, PLOD2,
MAPK12, MSN, ANKS6, H3C7, CFAP65, IKZF3, CNTNAP2, SLC44A1, TNFRSF11A, C5orf34, DDX11, EIF2AK1, EPAS1, ADGRF4, SLC52A3, MCTS1, HLA-DPA1, COTL1, MYB, TNFSF10, DCPS, IFT46, XDH, KDELR3, IGSF9B,
FSCN1, MYBL2, HLA-C, IL18R1, OR4A47, RAB31, GCHFR, FBLN7, SLFN13, CRACDL, SEMA4F, TYMS, CAVIN1, HLA-F, TMEM41A, PDAP1, NANS, LUM, ITGB4, OAS3, DAG1, CASP7, NCOA7, MARVELD3, ALPP,
RNF26, HTR1D, VAV1, COL4A1, SULT1A4, MX1, E2F2, CDC45, ADGRG4, SLC35G2, BCL3, DPYD, PTS, TAF1, SLCO1B3, MYO10, PCNA, TGFBI, RBBP8, RPN2, MCCC1, CALB1, SH3BGRL3, SLC16A3, ZNF311,
LY6E, SCML1, URGCP, MACROH2A1, PDK3, RIC1, SERPINE2, MTHFD2, TGOLN2, GKN2, MKRN3, TJP3, MPZL3, C13orf46, IL37, C9orf40, LRIG1, SLIT3, PARVB, OLFM4, RORC, FLII, CD55, HSD3B1, DMRTA1,
ELL2, TRIM31, COL4A2, E2F8, SKAP2, SNAI2, DPYSL5, SAE1, PLAC1, ADAM12, SMIM44, DMAP1, EVA1C, HOXC9, PRKCI, TNFRSF21, ADI1, RNF24, GSPT2, DHRS9, CLMP, S1PR2, IL33R, SYTL4, GABRE,
JAK2, CASP4, CROT, ST14, ASB9, MELK, CYP4F3, YKT6, EED, TNFRSF19, LRP2, PIGO, IVL, ADCY8, ACTL6A, XXYLT1, B3GNT5, ST6GALNAC1, NOMO1, LYPD6, ABI3BP, BRME1, STEAP1, PHF21B, TCAF1,
SLC3A2, NTS, GDA, PIWIL4, GAS2L2, CLDN23, STRIP2, TLCD5, EMC10, TNFSF9, NIPAL3, IFIT2, DNER, AOPEP, EHF, TRAPPC4, B4GALT5, SERPINE1, LPCAT3, PRKCSH, CTSB, ICMT, APOLD1, MMRN2, ARFGEF3,
TCIRG1, SIK3, REPS2, ST3GAL2, ADCY7, HLA-DRB5, ERVMER34-1, TNIK, PARP9, USP11, TEAD4, MALSU1, MYADM, UXT, PAPPA, TMEM92, GYPC, VSTM2L, BCL7B, MPP3, DMKN, MID1IP1, LOC102724023, KANK2, S1PR3,
ABCF3, SMPD3, PRDM1, GASK1B, COL4A6, EIF5A2, CRYBG1, PRR33, SEC14L3, ADAM19, XKRX, HS2ST1, CDCA7L, CGREF1, MAP7, OGFOD3, STRN4, CENPO, POM121C, CREB3L2, HIP1, FAT3, RAPH1, SSC5D, PPT2,
IL13RA2, NECTIN1, DKK4, KRT4, ALDH1A1, TMED1, SDF4, HLA-E, BMPR1B, ST3GAL5, CALR, CYSRT1, GLYATL2, PIGR, TUSC3, CTSE, SH3RF3, KPTN, AK4, OVOL2, SLAMF7, NIPA1, FAM167A, HR, C3,
RASD2, NPTX2, SLC9A7, TMEM8B, MOGAT1, GPR20, C1RL, NAP1L2, NOL6, CRISPLD2, ARL4D, RADIL, APLP1, HOXC13, NRGN, TP53I11, LSP1, CHAF1B, H2AJ, ABCG2, SEM1, GABBR2, NPY4R2, RPN1, STRA6,
C8orf74, KRT1, DHRS3, HACD2, TAX1BP1, IL22RA2, SCGB1A1, EIF2B5, CRPPA, C19orf33, DKK1, SYT7, UGT8, TENM3, ADAMTSL5, FKBP10, LYPD6B, S100A6, SPINT1, ENC1, AAK1, CDC25B, POLR1B, BCL2L2, CTSZ,
BCAP29, COL12A1, FRMD3, RFLNB, TIMP1, SMU1, RASGRP3, CNPY4, CCNE2, ARHGDIB, PRKAR1B, DTX3L, TMED9, PARP12, FA2H, TXK, SULF2, ABCB11, SNX19, IQSEC2, PNPLA2, IRF1, H2AC6, GPR19, CRABP2,
DNAJA1, NDC80, ARHGEF39, VGLL3, ALG3, MED14, CRLF2, LDOC1, F2RL1, SLC37A2, SIX1, PPDPF, TRMT2B, SCPEP1, VCAM1, TXN2, ZC3HAV1, PLA2G4A, RXRA, RGS11, RDH10, GSTM3, PRPS2, NT5C3A, CGB5,
FAM20C, SACK1F, XYLT2, SEMG1, PSMC2, CHST12, LRP1B, AGR3, ACSL5, OAF, RCN1, NDUFB6, JAG2, PBX1, CRELD2, SLC2A1, MMP28, B4GALT1, SRPRA, GATA2, MAFB, CAPRIN2, INCENP, HSPA2, SH2D1B,
CHLSN, RIN2, UQCC3, PTK2B, ATOH8, TSPAN3, PTGES, DCAF12, ERN1, SLC7A5, SDHA, XK, USP37, DLC1, CD59, AKR1C2, MDFIC, SLC16A14, CAPN8, OTOP2, C4BPB, FOXS1, HYLS1, PRSS58, H2AZ2,
UBE2S, MEGF8, TMEM158, NRBP1, P2RY6, TMEM164, SRRM3, KIF7, SELL, IER2, SLC43A2, EEPD1, SHROOM2, FBXO6, CCDC71L, CANT1, LRP3, GAPDH, RNASE1, RGPD1, PINK1, RHOD, ABHD3, TMEM123, RARB,
WNT4, SNX25, RBBP7, USP9X, MBOAT1, PHKA1, ZNFX1, TREX1, CXCL16, SPTSSB, TFRC, SLFN12, APMAP, PPM1L, WDR76, KCNK5, GCNT1, CHPF, NUCB1, FAM234A, TNFAIP3, PIEZO2, TRAPPC11, SLTM, CDKN2C,
MEST, APOL2, HPRT1, SLC29A3, KCNN4, P4HA2, AIG1, MTUS1, THAP12, SULT1A3, PAPSS2

Down-regulated or lower (1411):
MAGEH1, TANC2, TBC1D2B, IL21R, FAM216A, SEMA6D, SEC31B, FGA, CCDC59, SOX6, C1QL2, COQ5, TM4SF4, CORO7-PAM16, MGARP, NEK6, CRYZ, KLHL13, NPM1, HBEGF, ADGRL2, PDE2A, FSTL1, RAP1GAP, DOCK10,
KCNH2, SLC2A6, RNLS, PALM, VWF, PTGR1, NTPCR, DDX24, WASF3, ATP2A3, BCAT1, RBPMS, DOCK1, VIM, PBXIP1, CSRP1, IL31RA, PEBP1, BAAT, RRS1, CNTNAP1, ACAD10, MACF1, FDFT1, CX3CL1,
YPEL2, ZNF469, MTCL1, FOXA3, FOXL2, HSD17B12, SPTB, CMBL, DBNDD2, VPS35L, NAV3, SDK1, KCTD10, DDX43, FOXP4, SIGIRR, SLC25A16, NUAK2, RPL19, DSC3, DDC, GFRA1, ADRA1B, KDM6B, ZNF43,
MCTP1, CHDH, LMBRD1, ZBTB18, AGTR1, PFKFB3, ADCY5, EDN1, P3H3, COL4A4, MARK1, POU3F2, AKR1C3, SFTPA2, MAN2C1, PABPC4, MAP7D2, CPEB2, TP53INP1, ZNF354B, HEATR1, CYP7B1, CCDC6, SHISA9, DUSP22,
PPM1J, DYSF, KIFC2, TCEA3, MGMT, PCLO, AK5, HOXB6, RHOJ, FAM171A1, ATXN3, NECTIN3, ZNF69, MRPS18B, EFNB3, GPSM3, DRC10, FOXO4, GAK, REEP2, CITED4, FIGN, FOXO3, DCLK1, TSNARE1,
PLPP6, ANKS4B, AP1S2, MIPEP, ZNF141, WBP2, ABCC2, PWWP2B, PNPLA3, ACSM3, GLRB, EFHC1, MYH10, ZDHHC6, AREG, SLITRK5, FLNC, IL17RD, NADSYN1, IDI1, PPP2R2D, NECTIN4, FGFR4, THSD7A, MYC,
TBC1D8, CLDN7, PKD1L2, HSD3B7, ZNF382, HNF1B, SLITRK4, SMIM10L2B, CYP51A1, LRSAM1, FBXO21, WIPF3, ARSI, CLDN1, GPR63, LRPPRC, ZFHX4, CD24, CUEDC2, INHBB, FGG, USH1C, CNST, SUCLG2, TBCE,
ITGA10, VANGL2, NDRG2, DPH1, ACSS2, LOC102724428, PCDHGA11, NOPCHAP1, PLEKHB1, VNN1, PDPK1, DPF3, UBE2Q2, PTCD2, CSDE1, SNX9, MCL1, AKAP12, SGIP1, SRC, NREP, PPTC7, SH3BGRL2, SMAD3, CST4,
RFK, WIF1, ZCCHC8, ELOVL7, DOCK3, SEMA3E, CCDC102A, PKIA, C1QTNF5, B4GALNT3, CLN3, ELAPOR1, PCYT2, MMAA, TMEM130, CORO1C, ZC4H2, STAP2, PWP1, LMOD1, PAX9, ERRFI1, TPT1, ATF4, EIF3F,
TLN2, DARS2, NFKBIE, DHX37, CYP24A1, EDIL3, TTLL2, STAM, NETO2, PLK2, TNNT2, FIG4, SLC2A12, MEF2C, SYPL2, SGK3, ADM2, TRIM67, CEP15, FAM89A, CYBA, RAB15, RPL7, A1CF, NACA,
ANXA9, ZNF512B, ULBP1, DUSP4, CELF2, PAX2, MMD, DCAF4, HKDC1, PPP1CC, PNMA2, CACNA1H, FHIT, MYH9, CATSPER1, TATDN1, KIF20B, COL27A1, SERTAD4, ZNF844, HABP2, TESC, ARHGEF4, POU5F1B, TMPRSS4,
NTRK3, MAP4, TFCP2L1, MYO6, KLHDC9, STK40, ALDOC, PEG3, MAPKAPK3, PCDHGB1, TGIF2, PEX6, CALB2, CLDN3, METAP1D, SNRPN, TUBA1A, SQOR, PDGFB, CNRIP1, NIPSNAP1, TBC1D3K, LRATD2, KCNK6, ABCC4,
CXXC5, PLCH1, RGS20, PPP2R2C, RADX, SCARA3, MEX3B, ENTREP3, SPATC1L, EIF4E3, ANKS1B, RUNDC3A, TTLL10, CPNE7, KIF12, ERBB3, NEURL3, ZNF605, HOXB3, TMEM169, ADAMTSL3, AMIGO1, MYLK, HSPB8, CASTOR2,
SEMA4G, MEI4, VNN2, LHFPL3, DAAM2, FOLR2, PTCHD4, ARSL, LEF1, ERICH5, GPNMB, CACNA2D1, VASH2, GLRX3, GTPBP4, PDE3B, ZNF433, PCDHGA2, SCTR, BMF, CHST9, RIMS3, RPSA2, TFB2M, LRRK2,
FGF9, PAPLN, PWWP3B, ZNF813, DGLUCY, ZNF440, ADD2, EPHA10, KIF26A, KCNQ5, WDR72, LZTS2, CBX6, AK2, ST13, ID4, RPL15, HAPLN3, ZFTA, ICA1, AK7, NCS1, PGPEP1, TMEM9, UBASH3B,
SORT1, NSG1, SLC29A2, GATB, MAP3K21, COL6A2, SREK1IP1, MSMO1, SYNM, RPS6KA5, EIF2B1, PARD3, HACD1, NUAK1, ZNF415, IL32, PAOX, RHOBTB1, EP400, SLC7A2, MLLT6, ENPEP, PCDHAC2, SHC4, RBM19,
PFAS, TSPAN14, GSTA4, DOC2A, CDC42BPB, TOP1MT, SAMD5, RPLP0, NUPR1, TNFSF12, ID2, PPARGC1A, HS1BP3, STEAP3, SNAP91, GLDC, PDLIM4, FAXC, VGLL4, AZIN2, SHH, TIMD4, CLDN10, CBLN2, CERS4,
CXXC4, GLIS2, NRBP2, OCIAD2, PDE5A, DDX54, SERPINA6, PRODH, GDI2, TRHDE, PFKM, TRIO, PANK1, SLC5A9, TIMM10B, BOC, CXCL6, ALPK2, STARD4, RBM24, KLHL3, MAP7D3, YARS1, GRB7, SH2B3,
MARCKSL1, ENTREP2, LBR, EFNA2, GRID2, IFNLR1, GSR, ISCU, FDPS, RRP12, PHC2, SFXN3, GPX8, EREG, PRDM8, ABCC6, MMP1, LMBR1, ABTB3, MLPH, GDF7, EML4, EHD3, CKB, SSH1,
CLSTN1, SATB1, MED28, MROH1, ATP5PB, CSRP2, SLAIN1, DDIT3, SLC22A3, COL13A1, HIP1R, TMOD2, SPATA12, MAP3K7CL, PNRC1, KMT5A, CPE, BSDC1, GPR27, RPL6, B3GNT3, MPV17L, APH1B, INSIG1, PROS1,
ATP1A2, VCAN, EPN2, POLR2B, SLC17A5, FJX1, COL4A3, SOAT2, PAQR5, RPS6KL1, C1orf198, ARID3A, ZNF287, MOCS1, MACROH2A2, FRMPD3, PDZD7, RAPGEF5, CPM, DUSP12, ZIC2, USP3, TDRKH, BCL11A, CDCA7,
P2RX4, JADE1, TRPV4, RCAN2, CD109, THSD1, OBSCN, ZNF714, ABAT, LEPROT, SH3GL3, ZNF665, WNT5A, NAP1L1, STK4, HMCN1, PCDHB16, SLC17A3, PLA1A, LGALS8, LMBR1L, CNTN1, KIRREL1, PCBD1, TRAM1L1,
OXTR, MFNG, ZNF239, TLE4, DNAJC15, TOX3, FOXE1, HPS1, FGF12, ZNF682, ZNF829, TOX4, ARVCF, SLC25A3, ZNF91, FNDC10, CRYAB, TPCN1, VIPAS39, SGPP2, TMEM37, SOX4, VMP1, LIF, TMEM178B,
PI4K2A, LRATD1, PRR15L, ZNF268, ZNF234, TRIM9, FAM53A, NEXN, PRTFDC1, ARMCX3, FYCO1, NGF, MAP3K1, PPP1R13B, MMS19, PTPRD, NALF1, ANKRD2, FXYD6-FXYD2, ASB2, ANPEP, HSD17B8, LIX1L, MICU1, MVD,
BTBD19, EFL1, ZNF577, SLC38A1, PHF10, ANO9, STK32B, ZFYVE27, HSD17B7, ZNF626, RNF128, KLHL4, ZNF736, FOXJ1, FBXW8, NSUN6, MORN4, ZNF709, UTP20, DNM1, NRSN2, VTCN1, KCNIP1, CAPN6, COL7A1,
WASHC2A, ZNF93, PDE9A, SREBF2, SACK1B, CDH17, MDK, SINHCAF, BAIAP2L2, TOMM20, RIMS4, HACD3, ITGAM, NDP, SPPL3, ANKLE2, PROX1, TPM1, ZBTB20, FAM117B, NEIL1, DCHS2, CLYBL, NOA1, NR0B2,
SESN3, SAMD13, CLSTN2, GRAMD1B, PDPR, ZNF808, DUSP3, NOXA1, KSR2, NCK2, ZNF467, TCEA1, HID1, GJB1, CAP1, MEX3A, RBM20, CCNB1IP1, EPS8L3, PAG1, GJA3, ZNF701, ZNF572, RAB29, WNT5B,
ANK2, DHX32, PAWR, LDLR, OVGP1, HAVCR1, ACLY, CHFR, PRDM4, TNNT1, FANK1, C14orf132, CTTNBP2NL, ZNF737, ZNF124, CXCR4, APPL2, SCN9A, SYT13, PLA2R1, PDE8A, MRPS27, ZNF354C, BEND7, ESD,
IRF2BP2, AKIRIN1, APOBEC3C, CD40, DTNA, ATP1A4, RGS17, DUSP16, ZSCAN20, ASNS, SPRY2, ADM, HMGA2, LRRC75B, PTPN11, UBE2E2, WNK4, RANGRF, NR6A1, VWA1, DUSP8, PCDHB2, NAPRT, PFKP, RPL7A,
PLPPR1, NOLC1, DUSP10, SLC16A12, CTC1, SLC6A4, LARS1, ILDR2, CA2, TP53INP2, NRAS, CXXC1, MOXD1, MAMLD1, MLLT11, ZNF362, RGS14, ZNF44, CCNG1, PDE4A, VPS37B, ZNF347, ENTREP1, ACKR3, PLXDC2,
MED13L, MTA3, PROCA1, ANXA7, KIFC3, IL1RAPL1, ZNF610, MERTK, HDAC9, CPNE8, ENKD1, PCDHA3, FXYD2, SOD3, RASGRF1, SMAD7, IDH1, TMCC3, CELF5, HSP90AA1, ATP2A1, DENND3, DENND1C, AMPH, SUSD5,
PRRT1B, RANGAP1, SH3D19, PYCARD, GLYR1, INPP5D, MPST, SEMA6A, ACVR2B, LYNX1, MAFG, JUP, HMGCR, YY1, ST6GAL1, USP30, MYO1E, MAF, NSMF, DKK3, SOCS2, COG2, ZNF711, NT5DC3, ITGA7,
FCGBP, EMB, SNAI3, LRP12, MAPK15, DSEL, TBKBP1, NDRG1, SVIL, BTG1, SLC2A13, PLXNB3, COCH, PDGFRA, LRRC3, KYAT1, ZNF608, PXDN, FGF1, GCNT3, APBB1, NLGN1, SMOX, IL17RE, FMNL1,
ZNF669, JUN, MTA1, ADORA2A, PIK3AP1, UGCG, PCDHA11, FGFR3, MT1E, SULT1C4, ZNF544, CCDC170, CALCOCO1, DDX51, ZNF625, UBE2QL1, TOM1L1, ADSS2, RCOR2, WDR19, PCDHA12, PLAG1, CDH6, ARPC3, BCL7A,
BEST3, FUZ, TM7SF2, DPP4, SMARCE1, ZNF649, PCDHGA10, ZNF718, CADM1, ARL5B, CC2D2A, CRACR2A, AMOT, ALDH7A1, ZNF439, NMT2, ZNF516, SATB2, PLXND1, CBX7, SLC16A4, ZNF471, MAB21L2, GSTM1, RDH5,
EPHA2, PPID, GMNN, FOXP1, MYEOV, ERLN, FRMD5, EGLN1, HDAC5, FLVCR1, EBF3, OSGEPL1, CARD10, CD302, IQSEC1, DSCAM, CIB2, TNFSF15, CCDC50, PTPMT1, DISC1, LBHD1, CLMN, MVK, CDHR1,
RUNDC3B, NOVA1, SHISA4, SLC44A5, BDNF, NUDT5, UTP25, DNMBP, SNX1, ZNF462, ZNF514, SNTB1, KCNA2, HOGA1, EVA1B, MSH5, HMGN4, DCDC2, JUND, RHPN1, CSMD2, TMEM144, NFKB2, SARS1, ITGAX,
ELFN2, SNORC, SPNS2, RIN3, ASPNAT, MYEF2, ARHGAP26, SCN5A, DSTYK, PHYHIPL, ARPIN-AP3S2, GRPR, FARP1, HSD17B2, SALL2, MINK1, KLF6, GTF3A, AACS, LONRF2, KRT222, CCDC9B, UGDH, DPYSL2, OTUB2,
RRAGC, SHANK2, CNKSR1, GPR37, LRRC8A, ACOT1, ATG2B, ARHGEF40, AMDHD2, LATS2, ISYNA1, SYNE1, MGA, DCLK2, RCCD1, RBPMS2, NME7, ATP5F1C, HSPA1L, PRXL2A, BCAM, EVC, ZNF879, B3GALT5, ZFP57,
CAPN2, PHGDH, SFRP4, CAVIN2, ADAMTS10, VWA5A, PLAU, FAM229A, RSU1, BICC1, MDM4, NID1, CRACD, CACNA2D3, LARGE1, PLEKHA7, CPQ, TATDN3, CRB3, TNNI1, C12orf75, RHOF, MEF2D, CRACR2B, PHLDA1,
MCCC2, DUSP5, ERCC5, RASAL1, FBXL16, PGBD5, UNC13A, ULK1, GGT7, WASHC5, SCG5, ZFP36L1, RPL4, HMGCS1, C1orf115, ZNF300, ANO5, ACACA, DCAF12L2, AMBP, MTSS1, RSL24D1, RHOU, C1GALT1C1L, RIMS2,
HNF1A, APCS, CNDP2, SYT12, PRKX, VAT1, SLC43A1, TRIB3, RNF115, RIPPLY3, PRR29, SLC7A1, ANXA13, WARS1, MINDY4, MAP1B, VCL, ZNF595, MEAF6, SP140, VPS33A, PHF21A, RNASE7, ZBTB10, VLDLR,
SPART, PRICKLE1, MAN2B1, HMGA1, GRB14, SMYD3, IGFBP3, SUPT3H, AKT3, CRADD, ETFDH, RPL8, RIC3, DPYSL3, FOXO1, GPATCH2L, RNF157, DDX56, FBRSL1, RPL39L, PDGFRB, LOC102724560, COX15, ACVRL1, KCNJ16,
NCMAP, FCHSD1, SALL1, EEF1A1, CA12, RNF19A, RBMS2, SLC17A1, ZSCAN2, NEBL, TGFBR2, PCDHGA3, PDGFD, IRS2, FRMD4A, P2RY1, FGFR1, PLA2G4C, LZTS3, DUSP13A, ZNF704, EIF2AK4, THBS1, GPC6, SGSM2,
RALGDS, GALNT15, PIK3IP1, ZNF692, MXI1, ARMCX6, LRRIQ3, SCD, ZNF569, FAM131A, ZNF98, MRPL42, SRF, PALD1, IL6R, CCDC198, DACT2, EIF3E, IGDCC4, RITA1, TMEM265, PLD5, TTC39A, HS6ST2, TRIM6-TRIM34,
PKHD1, GRAMD2B, PRR36, ZKSCAN7, LIAS, TP53BP1, PTEN, TRNP1, SPNS3, SYT6, ZNF320, RIMBP3, NOTCH2NLR, NIBAN1, CD37, PCSK9, EVC2, DTX3, BCO1, TXNRD1, TNNC1, FASN, NCR3LG1, KLC4, TSTD1,
MCAM, EFR3B, IGF1R, GSTM4, DUSP6, TMEM179, TUBB4A, INPP5B, PCDHB8, EGFL7, CA8, EPHB1, MMP19, LAD1, SMARCC1, MMP11, LIN7A, GTF2H2C, KCNG1, HGD, MINDY3, UNC5CL, LRMDA, HYDIN, PAICS,
OPLAH, HSPA12A, CORO2B, BNIP3, PAQR9, HHEX, RNF44, BAIAP3, IGFBP5, TSHZ3, ATP10A, ZNF667, ADAMTS3, ARHGAP40, APOH, VGF, ARHGEF28, PCDHGB5, GAL3ST1, KLHL5, LDB2, SLC24A1, FOXL2NB, ZNF738, CPNE4,
PARK7, DNAH5, SH3PXD2B, LDHD, PLK3, PCNX2, LRCH1, CCN2, LAMA1, IGF2, DNAH1, METAP2, MEGF9, DAB2, ERP29, ZNF585B, LMCD1, STX2, BAZ2A, TMCC2, BMP6, MCF2L, DSCAML1, RAB26, VIL1,
TGFB2, HAVCR2, CPLX1, STC1, GIT1, LSAMP, SPOCK3, NLN, DNALI1, KHDRBS3, DHCR7, LLGL1, OLFML2A, ABI1, ZNF215, GPT2, ERG28, PKN1, ZNF570, CHST1, RAB3B, DHCR24, KDM5B, ZSCAN18, NRG1,
VAV3, NRG3, BTBD3, CAMK4, ITIH5, STARD10, TMEM216, RNF10, PRKD1, FZR1, LPP, EIF3H, TBL1X, CST2, TRIM54, GIT2, COQ8A, ARHGAP25, CGNL1, NBPF26, SLCO4C1, CYFIP2, ATP8B2, HOXB5, RDH11,
SEMA6B, PHETA1, IGFBP2, ACAP3, ACTA2, RAB38, CLIP2, SLC8A1, TRIB1, DAZAP2, AGMO, CPVL, SCRIB, MAP2K6, CLCN7, RBPJ, CYBRD1, NPC1L1, SCART1, ECHDC2, ARG2, ZNF219, AGXT, PCCA, GHDC,
UBE2E1, CLCN6, RASSF2, GHITM, MUSK, EIF4B, GSTT2B, GOLGA8A, LPIN1, GLI3, NR4A1, IGFBP1, IGSF3, PRR5L, AKAP13, KAZN, FGF13, CFAP126, BCAS3, KCNF1, CDC42SE1, NSUN4, AEN, ANKRD24, UPB1,
RGMB, HPGD, SQLE, C6orf58, VPS36, PRTG, FN3K, ZNF568, ARHGEF25, ADHFE1, SPEG, RPS3A, HSP90AB1, ABCB1, ZNF525, JAM3, HNF4G, SPRING1, TTLL6, BACH2, ZNF429, TMEM97, OLFML3, PMEPA1, PLA2G6,
TKT, DBN1, NARS1, C1orf21, TMEM86A, PDGFC, SHC2, PTPN14, ZFP2, ARHGAP31, ATP6V1G1, ITIH2, TRIM8, MAPT, CNKSR3, DYNC1H1, ANKRD11, ADAMTS7, MYCBP2, NFATC2, MYL9, ENPP5, APBA2, BCAN, SASH1,
BTN3A3, E2F5, TM4SF18, F13A1, ARL4C, IVNS1ABP, MYOZ2, CREB5, C12orf76, DPP10, PDCD11, SNX30, ATF3, LARP4B, CRMP1, CMTM3, UGT2A3, MMAB, DIPK1B, EEF1A2, RENBP, RBM47, PABPC1, NES, FCGRT,
ZFP69, WDR27, ETV4, GPRIN3, SLC35F5, LNX1, SV2A, RHOQ, BASP1, ANGPTL4, TNIP1
